Gene set: disulfiram-2053
Species: Homo sapiens
Database: Harmonizome dataset CMAP Signatures of Differentially Expressed Genes for Small Molecules
Set type: small molecule perturbation
Association: gene-small molecule associations by differential expression of gene following small molecule perturbation
Measurement: gene expression by microarray

Increased expression (99):
ABCC3, ADAMTS1, ALOXE3, ANKRD12, APP, ARC, ARG2, ARHGEF12, ASAP1-IT1, BAG3, BAMBI, CARS1, CASZ1, CCN2, CCPG1, CLCN3, CLK1, CLU, CRISPLD2, CRYAB, CTSZ, DDIT3, DNAJB1, DNAJB4, DNAJB9,
DUSP2, EED, EGR1, ENTPD7, FCF1, FOS, FOSB, FOXA2, G3BP1, GABARAPL1, GALNT14, HERPUD1, HMOX1, HOOK1, HSPA4, HSPA4L, HSPA6, HSPB1, HSPH1, HTATIP2, IDS, IER5, IFI6, INPP5B, INSIG1,
ISL1, JUN, KDM4C, KDM6A, MAN1A1, MBNL2, MFHAS1, NADK, NPM3, NR4A2, NRXN3, NXF1, P2RY6, PBX2, PCDHGA11, PDE4DIP, PEX26, PIP5K1A, PMAIP1, PPP1R15A, PPP3R1, PTPRE, RARA, RRAD, SEL1L,
SERPINE2, SERPINH1, SKI, SLC30A1, SLC30A5, SLC36A1, SLC46A3, SLC7A11, SNAP23, SQSTM1, SRCAP, STX3, TBCD, TLN2, TMF1, UBE2D1, UBE2H, UGDH, YOD1, ZFAND5, ZFYVE9, ZMYM2, ZNF10, ZNF770

Decreased expression (99):
- HJURP (Holliday junction recognition protein)
- TRIM16 (tripartite motif containing 16)
- ATP8B1 (ATPase phospholipid transporting 8B1)
- ADAT1 (adenosine deaminase tRNA specific 1)
- CCZ1B (CCZ1B vacuolar protein trafficking and biogenesis associated)
- GTF2H3 (general transcription factor IIH subunit 3)
- NABP2 (nucleic acid binding protein 2)
- MXD3 (MAX dimerization protein 3)
- PIP5K1C (phosphatidylinositol-4-phosphate 5-kinase type 1 gamma)
- INF2 (inverted formin 2)
- PALB2 (partner and localizer of BRCA2)
- PGCKA1 (PDCD10 and GCKIII kinases associated 1)
- UNC119 (unc-119 lipid binding chaperone)
- ST3GAL1 (ST3 beta-galactoside alpha-2,3-sialyltransferase 1)
- TBC1D17 (TBC1 domain family member 17)
- GUSBP3 (GUSB pseudogene 3)
- MACROH2A2 (macroH2A.2 histone)
- SH2B2 (SH2B adaptor protein 2)
- LZTS3 (leucine zipper tumor suppressor family member 3)
- POLR1B (RNA polymerase I subunit B)
- L2HGDH (L-2-hydroxyglutarate dehydrogenase)
- SLC25A22 (solute carrier family 25 member 22)
- H1-10 (H1.10 linker histone)
- BORA (BORA aurora kinase A activator)
- ZDHHC24 (zDHHC palmitoyltransferase 24)
- BBS10 (Bardet-Biedl syndrome 10)
- SLC25A28 (solute carrier family 25 member 28)
- XPNPEP3 (X-prolyl aminopeptidase 3)
- SMUG1 (single-strand-selective monofunctional uracil-DNA glycosylase 1)
- INPPL1 (inositol polyphosphate phosphatase like 1)
- ZNF721 (zinc finger protein 721)
- CHMP6 (charged multivesicular body protein 6)
- XRCC2 (X-ray repair cross complementing 2)
- PLPP3 (phospholipid phosphatase 3)
- CNN2 (calponin 2)
- PHACTR4 (phosphatase and actin regulator 4)
- METTL8 (methyltransferase 8, tRNA N3-cytidine)
- PIK3C2B (phosphatidylinositol-4-phosphate 3-kinase catalytic subunit type 2 beta)
- RUNX1-IT1 (RUNX1 intronic transcript 1)
- MYBBP1A (MYB binding protein 1a)
- KDM5C (lysine demethylase 5C)
- MAGEF1 (MAGE family member F1)
- ZNF91 (zinc finger protein 91)
- KPTN (kaptin, actin binding protein)
- IFIT1 (interferon induced protein with tetratricopeptide repeats 1)
- ZMAT5 (zinc finger matrin-type 5)
- FLCN (folliculin)
- FZD8 (frizzled class receptor 8)
- FBXO5 (F-box protein 5)
- ZNF264 (zinc finger protein 264)
- TRMT2B (tRNA methyltransferase 2B)
- NDE1 (nudE neurodevelopment protein 1)
- CXCL2 (C-X-C motif chemokine ligand 2)
- PRR15L (proline rich 15 like)
- TMOD3 (tropomodulin 3)
- DENND2B (DENN domain containing 2B)
- UGGT2 (UDP-glucose glycoprotein glucosyltransferase 2)
- ANXA2P3 (annexin A2 pseudogene 3)
- TSPAN15 (tetraspanin 15)
- ZFYVE16 (zinc finger FYVE-type containing 16)
- ZNF652 (zinc finger protein 652)
- PLK1 (polo like kinase 1)
- TMEM109 (transmembrane protein 109)
- PRRG4 (proline rich and Gla domain 4)
- APLP1 (amyloid beta precursor like protein 1)
- KIF3B (kinesin family member 3B)
- ZNF160 (zinc finger protein 160)
- ZNF611 (zinc finger protein 611)
- PCSK7 (proprotein convertase subtilisin/kexin type 7)
- SH2D2A (SH2 domain containing 2A)
- PITPNM1 (phosphatidylinositol transfer protein membrane associated 1)
- HMGB3 (high mobility group box 3)
- MECR (mitochondrial trans-2-enoyl-CoA reductase)
- GRAMD1B (GRAM domain containing 1B)
- GINS4 (GINS complex subunit 4)
- PTK7 (protein tyrosine kinase 7 (inactive))
- DNAL4 (dynein axonemal light chain 4)
- PSRC1 (proline and serine rich coiled-coil 1)
- NPR3 (natriuretic peptide receptor 3)
- LIF (LIF interleukin 6 family cytokine)
- HAS2 (hyaluronan synthase 2)
- CCDC85C (coiled-coil domain containing 85C)
- ARRB2 (arrestin beta 2)
- GMIP (GEM interacting protein)
- C1orf56 (chromosome 1 open reading frame 56)
- PARD6A (par-6 family cell polarity regulator alpha)
- SLC2A6 (solute carrier family 2 member 6)
- KLHL12 (kelch like family member 12)
- IL1B (interleukin 1 beta)
- FAM53B (family with sequence similarity 53 member B)
- ANOS1 (anosmin 1)
- ZBTB48 (zinc finger and BTB domain containing 48)
- GALNT12 (polypeptide N-acetylgalactosaminyltransferase 12)
- NUBP2 (NUBP iron-sulfur cluster assembly factor 2, cytosolic)
- ORAI3 (ORAI calcium release-activated calcium modulator 3)
- GALNT6 (polypeptide N-acetylgalactosaminyltransferase 6)
- UBTF (upstream binding transcription factor)
- INHBB (inhibin subunit beta B)
- THOP1 (thimet oligopeptidase 1)
